Gene list: BE-81-QL64_10uM
Species: Homo sapiens
Database: Harmonizome dataset NIBR DRUG-seq U2OS MoA Box Gene Expression Profiles
Description: Dose=10uM, Ponatinib, Inhibitors of Signal Transduction Pathways;Bcr-Abl Kinase Inhibitors targeting ABL1, ABL2, BCR (Novartis, 24826799)
Link: https://pubchem.ncbi.nlm.nih.gov/compound/24826799
Set type: drug perturbation
Association: gene-drug perturbation associations by differential expression of gene following drug perturbation
Measurement: gene expression by RNA-seq

Increased expression (1060):
TMBIM6 CD63 RPL19 OCIAD2 PFN1 VIM RNASE1 TMSB10 ANXA2 RPL35 RPS2 RPL12 SERF2 RPS8 EIF1 TMA7 RPS4X PSMA7 MYL12B RPL37 GNAS RPL4 RPLP1 COX4I1 PSMB4
SH3BGRL3 GSTP1 RPL38 S100A10 YWHAB TIMP1 S100A11 RANBP1 NME1-NME2 MT2A RPLP2 NME1 RPL15 TAGLN RPS24 XAGE1A RPL31 RPL26 NDUFB9 RPS21 RSL24D1 RPS6 PSMB3 RHOA SNRPD2
TPT1 YBX1 RPL3 CSNK2B FTH1 RPS19 RPL7 CUTA PPP1R14B RPL22 RPS9 RPS11 RPS27A S100A6 COX6A1 NBEAL1 EIF3K NDUFB2 ATP5MC3 PFDN5 RPL13A RPS3A UBA52 COTL1 RPS23
ATP5MF TYMS CHCHD2 PSMB1 RPL10A SELENOW RPL9 RPL23 RPS20 RPL30 EEF1B2 NDUFB4 SNU13 UQCRQ DBI MT1E ATP5MG ATP5PF PPIB RPS13 RPS17 NDUFC2 RPS10 NDUFA6 RPL27A
RPSA MYL12A RPS12 UBL5 NACA NME2 PEBP1 PFDN2 HINT1 SLC25A5 ARPC2 RPL27 NDUFB8 FAU RPL5 TMEM147 RPS18 ATP5F1E RPL32 SPARC EEF1D MDH2 MTCH2 COX5A LDHB
UQCRH ATP5F1B BTN3A3 PEA15 RPL14 BRK1 FKBP1A EEF1A1 BOLA3 ELOB EIF3L OST4 MRPS16 TOMM5 CDC42 MTCH1 SRP14 DRAP1 TXN2 TXNL4A CTSB RPL6 ATP5MC2 RPL7A DNPEP
HLA-B SLC25A39 AHCY B2M RAN RPL8 SNRPD3 CCT5 HSBP1 PCLO S100A9 DGUOK PRDX5 CIAO2B NDUFB11 NDUFS6 PDIA6 PSMD2 TMED10 RBX1 RPL23A C5orf46 CDK2AP1 MRPL51 MZT2B
RPLP0 EBNA1BP2 POMP CAMTA1 IER3 EIF4G2 NDUFS3 PTTG1 RPL29 UFD1 CLIC1 SNRPF TRMT112 IRAK1 SPCS1 FN1 CAP1 TMED3 PSMC5 PDCD5 MRPS15 TXNDC17 DSTN POTEF PSMB7
C19orf33 MZT2A UXT COXFA4 CCT4 ELOC CD59 ILK S100A2 POLR2I MRPL33 NPC2 SKP1 TXNDC5 SLIRP CCNI COPS6 TGM2 GNB1 RPS25 ATP5PD PXMP2 LAMTOR5 SOD1 TMED9
SLC25A21 SLC25A3 BEX2 NDUFA12 BLOC1S1 GPX4 COX7C PRELID1 COX6B1 PABPC4 CD99 NDUFC1 CTSC CAPN2 ERH LSM5 NOP10 PSME1 STMN1 LY6E RPS16 PSME2 HEBP2 C12orf75 RNASEH2A
DDOST KDELR2 PSMB2 NME4 CNN3 SELENOH PGK1 RAB5IF MGST3 YBX3 ACTN1 FLII CSTB ATP5IF1 SNRPC KDELR1 UBE2D3 MYL9 EIF3H PAGE2B NPM1 LEPROTL1 COMT NDUFB6 FKBP1C
PRDX4 POLR2G SAP18 RPL35A ATP5PO CCT6A CSDE1 BCAP31 HSPA2 COPRS CAPZB PYCR1 COX6C ATRAID MCFD2 SRSF9 NUDT5 CALM3 NDUFS5 MRPL52 RPL28 VTI1B CDK4 PPIA LSM3
CD44 TPI1 PCMT1 COX7A2L OSTC ALPL PRDX2 SMDT1 TMEM14C BUD23 PRDX1 MTHFD2 LTAP1 PRMT1 ATP5ME ATP5PB GLIPR1 SRPX ATP5MC1 RNF114 UROD AKR1B1 TUSC3 QSOX1 EIF3M
LIMK2 RTN4 TPM2 WDR1 MIS18A MFAP5 ITGB1BP1 PCLAF CALM1 KISS1 LSM4 HCFC1R1 ARPC1B NAP1L1 FSTL1 SFTPA2 NDUFAF3 CAV1 SSR4 SRI MORF4L1 ATP5F1C SUB1 PRDX3 PSMA2
RNF7 HNRNPUL1 SEC61G UBE2E3 FBL MRPL21 IGFBP7 PSMD4 PTPRF RPL36 CYB5A FKBP3 RPN2 CLNS1A MFF PDIA3 HSPE1 DDTL SEPTIN2 NDUFAB1 NBDY ANXA5 SFT2D1 PYURF BEST1
NUDT21 ZNF655 PSMA3 OAZ1 PSMA5 SUMO2 PAGE2 HNRNPC NEDD8 RPL36A-HNRNPH2 HSP90AA1 CNPY2 GGT1 SSRP1 CD9 WDR45B PABPC1 EWSR1 SUCLG1 CANX RACK1 CDKN3 GTF2A2 RPS26 TPM1
PPA1 DMKN CXCL3 PPIH SERP1 ERCC1 TPM4 UQCR10 LRRC75A NSA2 YWHAQ TMED4 EIF3F UBE2F CNIH4 KRT6A RTRAF RNF181 COPS8 VMA21 PGRMC1 SDHB TMEM123 RPA3 ATP6V0C
CD151 CERS2 C1QBP TMED2 XRCC6 SRGN PDCD2 SDHD BANF1 SVIP ATP6V1G1 NENF PCID2 TAF10 HLA-C APH1A IFI27L2 TMEM14B SRFBP1 CNN2 PSMA1 PAICS PLP2 TMEM258 TUBA1A
FBXO17 RNF103-CHMP3 CSRP1 EMP3 AIMP2 PCBP2 TMEM14A TLE5 SNX3 FRMD6 ERP29 COX20 CD164 RAB5C ADIPOR1 TMX2 NACA2 TCP1 VDAC1 ARF4 RPS5 SET RPS27L CYCS RPL11
GLRX5 SPCS3 PXDN RBM3 ITM2B RHOC ZCRB1 GABARAPL2 GHITM MAP1LC3B MRPL47 NDUFA1 B4GALT2 DUT SF1 CKLF ZFAND3 UBE2D2 TAGLN2 ENSA OLA1 SERPINE1 FDPS SARAF MDK
POLE3 EVA1A SOD2 LAPTM4A CNBP ITGB5 DAD1 CREBRF LSM1 STXBP6 ANXA10 TMEM33 AVPI1 SAR1A GPX1 CCDC50 MPC2 SPATS2L FGF1 CIAO2A EI24 ATIC COPZ1 SUN3 UBE2N
NQO1 CALU AUP1 ANAPC16 IER3IP1 CENPN ST13 GNG12 RPP21 FXYD5 COX7A2 ALDH9A1 UCHL3 NANS CKS1B PDAP1 PTP4A2 CHCHD1 TMCO1 FAM162A SPG21 YWHAE EXOSC5 CNIH1 BOD1
HLA-A MYCT1 LARP6 GNPDA1 ZWINT THOC7 HIKESHI RPL26L1 RALY NOL7 VOPP1 SSR3 KCTD5 VPS29 SYPL1 COX7B CMSS1 HNRNPA2B1 IL32 NUPR1 ETFA AHCYL1 BOLA2B SSBP1 CCZ1B
GTF3A PHB2 ATP5F1A SURF2 VSTM1 CMC2 PDS5A MT1H ATP1A4 MICAL2 ARPP19 EXOSC1 TMEM219 REEP5 CYTL1 DYNLT1 CFH LGALS3 TOMM7 RAD23B UBE2A FTSJ1 HNRNPK CCNT2 MPP4
GRID1 PDHA1 TOX4 MPV17 PDZD11 MCRIP1 CNOT7 CACYBP DAZAP2 FABP5 NDUFC2-KCTD14 GGH LAMP2 PTDSS1 TEX261 OCIAD1 UFC1 COL4A2 GLRX3 THBS1 TIMM10 PTPRK SERPINE2 EIF2AK1 AURKAIP1
APP TMEM98 COL4A1 LAMC2 EIF3D CYSTM1 DAZAP1 OSER1 ANXA1 GAPDH CTTN BSG RNASE7 ADAM9 TPGS2 HMGB1 EMD NDUFA10 RPL34 EPB41L2 ERO1A UQCRHL SYNJ2BP-COX16 ABHD14B SNX5
ADSL A2M NDUFB3 PSMD11 YKT6 RWDD1 CMTM6 NAA50 SIKE1 HMGN3 AP3S1 MXRA7 CRIM1 MMP3 RAD23A PRKAR1A ZNF224 UNC119 GPN1 ANXA3 ITM2C WDR83OS LBHD1 UQCRC2 PTTG1IP
TMEM59 TXNL1 ESM1 LEPROT PSMC4 LAPTM4B METTL9 NCS1 TMEM45A GGCT SAE1 GLO1 RBBP7 RAB13 CAV2 SPOCD1 LAMP1 RPL41 ZDHHC2 TMEM54 CDH4 UQCRB CAPZA1 TXNRD2 MSANTD3
GSTM3 DKK3 SERPINA1 SSR1 ANKRD10 TM2D1 NUTF2 ZBED11 AGPAT1 ARC HACD1 CAMK2N1 ATP6V1D COPA ASPH TMEM126A EMP2 XRCC5 BTG3 RCN1 ATG12 CCNH NUDCD2 ACOT9 EMC3
MYL7 UBE2E1 P4HB TRAPPC2L JTB CT45A8 U2AF2 RHEB PLOD3 YWHAZ PPIAP39 ARMC10 PIGT IER2 WDR77 PPP1R2 RAI1 PON2 DCTD MCTS1 LMAN2 MCUR1 COX5B POLE4 RPL21
FLOT1 RCAN2 GADD45GIP1 TMEM230 PTPMT1 TWSG1 HPCAL1 SNF8 UQCC2 UTP4 ID4 AK2 COX17 PSMD9 ALKBH5 GNG5 NDUFAF2 CALD1 CNRIP1 MYO5B DNAH10 THOC3 PSME3 CYB5R3 CALB2
ENO1 ZFAND2A MMP9 BCL2L2-PABPN1 IFITM3 PTGES3 DNAJC19 AOX1 RER1 COPS3 PTS RPIA GANAB SOAT2 TFRC MRPL48 PEPD BUB3 TMEM158 TSPO NCK2 PITHD1 GNAI2 WDR54 TIMM13
COPS9 BID PARVA C12orf57 WASHC3 MTHFD1L CTNNA1 ACADVL CCDC124 SBDS AKT1 ATPAF1 LOC102724023 MTA1 VBP1 SELENOF ATP6V0E1 FKBP2 CHPT1 KCNMA1 CLTB COPE ALCAM ISCU RAB1B
MSN ICMT TSEN15 MMADHC NHSL2 RPL17-C18orf32 YIPF6 RTL8A ICA1L CMTM7 PARL CORO1C PAPOLA IDS BZW2 MRPL19 TIPRL TMEM256 THYN1 SEC11A EEF1G RPL39 COMMD6 CISD1 PSMG2
NDUFB1 EMC4 NDUFA3 SUMO1 AK5 HNRNPM COMMD1 PPT1 FOXM1 EMC8 RPS7 LRRC37B MAP3K7CL KIDINS220 SNRNP27 PARK7 CREG1 FKBP10 PLEK2 PSMF1 NDUFV2 SLC35B1 PAIP1 BAD ZNF185
PFN2 MIMS2 SLC3A2 CSAG3 URGCP-MRPS24 TAX1BP3 NR4A2 ACTR10 NAP1L3 MBOAT2 PCBD1 MAD2L1 MAPK8 CKLF-CMTM1 MYCBP CDH13 TATDN1 PMS1 RAB11A PABPC3 ARPC3 PDHB ARPC5 FUNDC2 SCARB2
CS UBQLN1 SLC39A1 ANKRD13A UBE2D1 SNRPG NCKAP1 PCNP HNRNPH3 UBE2V1 SLC38A1 SRP72 DNAJC25-GNG10 CPSF6 APRT RAB18 PRKRA CERS6 FAM241B AIDA TFDP1 ATXN10 ZFR HDDC2 BCAP29
NDUFS8 ITGA3 RPL36AL POLR2C DDX39B BOD1L1 CD81 PRCP GRHL1 NPPB BZW1 SMYD2 BEX3 SCG5 DPY30 EPB41L3 BAG1 RHOBTB3 KLK6 MAZ MRPL3 PCF11 FKBP8 GPN3 DESI2
LOXL2 QTRT1 MYO19 AKR1A1 TRIM44 ESD APLP2 EIF4B KHSRP SNX12 SNAP23 FZD6 PAWR MITF TRA2B CYFIP1 KRT85 HYOU1 RAB40AL SEPTIN11 EMC1 HYPK SKA2 FBLN1 HDGF
M6PR CRTAP RFTN1 RAI14 XTBD1 SNX22 CETN2 GSTO1 MICOS10 RFLNB PSMD14 TAF13 BCL7B KCNH8 EIF5 KCMF1 ZNF207 SEC13 PRKAR2A HACD3 GPR137B CMPK1 HRNR CTNNAL1 RGS10
RFFL RPL18A DUS4L KHDRBS3 FXN EEF1E1 PAEP SHKBP1 SUGT1 RCC1 RFNG NOSIP RMDN1 ACTL6A CENPK MINAR1 HIGD1A TNNC1 APMAP TADA3 TMED5 RWDD4 CCDC142 CA2 TBC1D9B
PTN OIP5 HEXA DNAH14 PDIA4 C11orf58 MRPL32 YY1 ACTR1B ANXA11 PSMA6 C8orf88 MYL6B CHD1L PLGRKT MDH1 VAMP4 MTERF3 RIDA NAA10 ZNF428 CRABP2 ATP6AP2 TAS2R14 CD68
LHFPL6 PPA2 C9orf78 SLC36A4 MSRB3 DCTN6 COQ2 PA2G4 ECHS1 VAT1

Decreased expression (1402):
TUBB4B TUBA1C TUBB DNAJB1 BCAR1 JUND AP2S1 HSPA1A METRNL MOGS TNFRSF1A REXO2 TRAF4 MRPL14 CANT1 KEAP1 UBE2C UQCC3 MRPS34 CCDC12 FADD HSPA8 INTS5 SCO2 SERTAD1
PLEKHG3 CCDC85B PMEPA1 EIF4E2 CDCA4 KCNN4 SPSB2 PSMG3 PHLDA3 DDIT4 OXLD1 THAP7 BOK HYAL2 MEPCE RTN4R BRAT1 PEX14 COMMD5 CYBC1 SDHAF2 TANK OGFR SPPL2A EFNA4
SDHAF1 C19orf81 CHAC1 GTPBP2 SREBF1 E4F1 SF3B5 VPS25 YDJC NR2F6 EPHA2 RAB40C SAFB RANGAP1 CTU1 CDT1 PMPCA RRP1B JUN TMEM115 GRWD1 GPRC5A TNRC18 SCAND1 CENPB
AAR2 TUBA3C PRMT2IP ATG101 GSDMD FSTL3 GIT1 FDXR SUV39H1 KLHDC3 SAP30BP TRIM47 TMEM214 TPGS1 RUNX1 ZDHHC12 PPAN-P2RY11 SETD1A KCTD2 EXOSC4 PLK3 GPN2 ASB6 ZNFX1 MYEOV
CDC42EP4 EXTL3 ZNF579 PLEKHF1 CSNK1D CCN2 SDF2L1 SLC12A7 CCDC167 THEM6 KAT8 MOV10 POP7 GNB1L ATP6V0D1 TNFRSF12A MTFR2 RBM5 LYPLA2 FARSA BMP4 ABCF3 MTFP1 TRPC4AP TRIB3
CUEDC1 SAC3D1 MED6 SNRPB FRMD8 FHOD1 TMEM101 FBXL15 PLCXD1 PTCD1 RHOG MFAP1 WDR46 RPUSD2 IP6K1 TOP2A MKI67 FEN1 TFIP11 RAD9A SLC52A2 MAPKAPK2 FASN DHRS2 CITED2
ATG4B TACC3 CCNE1 UBE2Z MAP7D1 CEBPB TMEM208 CMTM3 MSRB1 TUBB2B TEDC2 ZNF581 PAQR4 EHD1 FASTKD4 B3GAT3 TRIM26 BRD2 SOX9 CHD4 DTYMK RPP25L TEDC1 RARA DEGS1
MUL1 FZR1 EEF1AKMT4 CHMP6 C11orf68 CLUH EIF1AD MRPL49 SDC3 INTS1 TNFSF9 MCM3 EDN2 PSMD3 PRKD2 PGRMC2 LRRC8A DOK1 NF2 ZNF593 BIN3 PDXK MIEF2 ZBTB45 SLC27A4
PAF1 GPAT4 RHOF ORAI1 MIER2 CYREN PITPNM1 PUS1 PDE4A STK11 SLC2A1 SYNGR2 RNF26 MAP1S SLC29A1 DRC4 MRPL36 MVP AP5B1 CENPM COL1A1 MOB2 TUBG1 NPPC EPHB3
NINJ1 DAPK3 DDX41 HDGFL2 CDCA5 CSTF1 SLC35A4 SCYL1 PDZD2 ARID5A WNT6 RPL22L1 SAP130 ELFN1 CTDP1 SNX8 DGKD JMJD6 ARFRP1 POLRMT NDUFB10 MMP24 RXRB TMEM127 PLEC
IRF2BP2 SEMA4C CENPF CARD10 NSDHL NBEAL2 ARL4C CCNF LAMTOR4 TARBP2 GSN FOXO6 LAMA5 INTS11 TRAPPC1 CBX2 PRPF8 AP1M1 AP4M1 MCL1 PLAUR LMNA DTX2 DNAJA1 PPP1R9B
ALDH1B1 NUP62 ANKRD13D TMEM177 PMM1 VCP DOK7 OPA3 FJX1 VPS28 IKBKG GEMIN4 PPP6R1 FAAP100 SERTAD3 CD2BP2 MRPS2 SMPD1 LSM10 MRPL30 ST3GAL4 SLC66A2 SPATA33 CALM2 HMOX2
RRM2 AHNAK2 MVD NPLOC4 WDR82 IMPDH1 HAUS8 SERPINH1 APEX2 NTMT1 ZNF609 DEPP1 MAGI1 UBTF LDLRAP1 C1orf198 MED24 TMEM223 CDPF1 PHF23 SH2B2 FZD2 PLXNB2 EIF4A3 TENT5B
ITPA TRABD MTLN EMILIN2 RRP36 TPRA1 SMG9 MYO9B CDC34 RANBP3 BIK BAIAP2 ATRIP TREX1 PHETA2 CSRNP1 RASSF7 CCT7 PARP2 UBAP2L AURKB MRPL12 CSDC2 UBE2J2 CLPTM1
PIP4P1 ROGDI ANKRD52 MICALL2 EEF1A2 SKI AIFM2 DGCR8 TRIM27 CCM2 SLC35B2 RCE1 AMDHD2 RGS3 ACOT2 PCYT2 SMIM12 APBA3 TOM1 GET4 CCDC137 MAPK1IP1L ZNF446 PIAS4 TEF
ITGA5 XPO1 SNRPA INTS14 ZNF526 SEMA7A NLRX1 EXOC3 GGA3 PPIL2 PHLDB1 ASF1B TTLL12 PELP1 DUS2 ARHGEF40 HIF1AN SLC39A3 NECTIN2 BYSL FAM50A NFKBIE ACOT1 SELENOO TIMM17B
YLPM1 PRAME PHGDH NACC2 RNF220 MKS1 SNRNP70 PICK1 CIAO1 CD70 ANKRD9 ALKBH4 KLC4 RNF31 NIT1 HNRNPDL USP22 DENR TIGD5 GINS2 PLCD1 ZMYND19 SESN2 SLC35C1 CCNO
METTL1 GALE MYPOP LRRC14 NDUFV3 ABCF1 SPEG SACK1H NAT14 GTPBP3 THOP1 SYNPO DAXX TNIP1 TSC22D4 JPT1 CLDN4 P3H4 NNMT SMIM29 CTDSP1 ABT1 AXIN1 ARFIP2 MAP3K14
KIF18B PLXNA1 E2F1 TBC1D2 POLR2E DDX54 ASPSCR1 CORO7-PAM16 RRP7A RPS14 MRPS18B RBM38 CACFD1 WDR62 KAT5 ELOVL1 FOSL1 SIPA1 MED16 NME6 TMEM160 ADGRE5 EXOSC6 TBC1D10A PLPP2
DNMBP AP5Z1 DHX37 RAB8A SDF2 MAGED4B FTSJ3 TMEM132A BCL2L12 VPS37C AGTRAP RNF138 EEFSEC FAM193B SLC7A5 SLC1A5 TIMM22 SYNGR1 NXT1 TOMM70 OGDH ZNF74 VASN TRIM28 CCDC24
SURF6 PIDD1 PROSER2 CPTP LRRN1 C6orf136 CDC42EP2 PI4KB RBM23 MXD3 HSD17B10 ZFPL1 TTI1 ZBED8L NDUFS2 UBOX5 FOXRED2 TSEN54 SNAPC4 NAPRT NPIPB5 SHISA5 KCTD14 SOX12 PTGES2
CKAP5 CDC6 USP5 XBP1 ISG20L2 NOL3 NR1H2 ARHGAP1 SSNA1 KLHL25 CHAF1A PRR14 CNPY4 SEPHS2 CLK3 PLEKHO1 ARFGAP1 KANK2 BRF2 WFS1 MARK4 ZNRD2 MVK CAPN10 ST3GAL2
SIRT7 FADS2 GPRC5C SPATA2L CCDC102A SSC4D RABGGTA ESS2 ARL2 MADD RTCB RMND5B TMEM9 ZFPM1 LUZP1 FES WRAP73 TNFRSF10B SUOX BOP1 ARVCF CEP89 GSK3A DCP1B AFG3L2
POMT1 ZBTB5 MFSD2A PHETA1 POMGNT2 TMED1 TRIM56 DDB2 SMAD3 FKBPL ZFP64 RPUSD1 MIDN ARL4D TSEN34 SCRIB SPRYD3 SPG7 DIAPH1 VPS18 ISCA2 TRIP10 KRI1 CHMP7 TUBB6
MICALL1 RABAC1 HPS6 WDR18 RECQL5 ZNF574 FIZ1 DUSP8 CCND3 STARD3 PPP1R16A PLEKHO2 ARHGEF10L DNAJB12 LRFN4 EGLN2 FOSL2 DHX30 RASA4B OBSL1 MICOS13 MYC PKMYT1 POLR3H DHCR7
ZNF592 PTRH2 A1BG TMEM51 PINX1 SFSWAP ZNF335 HOXC11 MBLAC1 POLA2 SPHK1 SHB CCDC32 SH3PXD2A MCAT PITPNB RGMA SAFB2 MLLT6 EMC6 ZSWIM1 ATG2A IFFO2 MAB21L4 BRICD5
ARID1A PTOV1 ZFYVE26 MMACHC UBL4A RNF40 SF3B3 ADORA1 SERPINB6 B4GALT5 TIPE1 MAST3 TMEM186 SLC22A17 TEX264 PDLIM4 HACL2 MIURF SDSL CSTF2T LFNG MAPK12 TOE1 BCAT2 TXNDC11
FSD1 PLEKHG2 PPP1CA MAVS TLN1 ZNF740 PIGBOS1 LENG1 TRAPPC12 DPEP3 RNF25 MAP3K6 GAS2L1 POLR2H MRM2 LONP1 EXO5 HBEGF SETDB1 B9D2 CYTH1 TMEM109 GPC1 PFKFB4 ARHGEF39
NOP16 PITX1 GIGYF1 CC2D1A TRIP6 SALL2 UBIAD1 FBXO42 MPG NADSYN1 SLC39A13 DHX57 RECQL4 VPS33B GATAD2B FAM20C RIMS3 TRIM16 ZNHIT2 ANXA6 LRPAP1 PYCR3 GALK1 C8orf58 HSD17B4
ARHGEF19 PRAG1 ITPKC TRRAP RIOX1 DIPK1B DIDO1 RGS12 BBC3 PDCD7 RIPK1 MEX3A DNLZ TULP3 FANCE GLI2 NAB2 GTF3C5 LZTS1 TWF2 TP53RK MID1IP1 HRCT1 CARHSP1 ZBTB42
KCTD21 SLC35F6 PRPF4 NSUN5 TMEM53 RHBDD3 ARMC7 KDM5A ECI1 DMAP1 CPSF4 SWSAP1 TSSC4 DUSP12 TAF7 CHST3 SPSB1 TRAIP MTG1 UBE2O SLC29A2 CHD8 PPM1F TESK1 PIP4K2C
TMEM121 SUPT16H HELZ2 TSPAN17 L3MBTL2 CDK1 OXA1L ANKS3 IMP4 TELO2 ABTB1 JMJD4 EIF6 TSKU RBM14-RBM4 WBP1L DNAJC5 ZNF316 MYL6 THAP11 RAB35 LZTS2 LUC7L ALAS1 CCAR2
IPO13 CDCA3 NOP56 CCS LMBR1 CNNM3 SYVN1 GTF3C2 PPP1R8 MCAM TRUB2 LIN37 MAGED1 MAGEF1 HR HEXIM1 OSGIN1 MOCS3 FLAD1 ASB1 CHMP1A FOXP1 UBTD1 HILPDA MPST
CPT2 SPATC1L HIRIP3 PCIF1 ORAI2 NAGK VPS16 CDCA2 RNPS1 MAPK7 PRCC PDRG1 MRPL57 MTG2 GPKOW CHST12 NRF1 SLC25A29 CASTOR1 TMUB2 CDAN1 POLR3D TMEM200C PPP2R2D SACK1G
FOXS1 CYB561D2 CHPF2 HMX2 PPP1R10 MISP RNASE12 ZDHHC24 STARD8 MRPL10 KDM1A RAD54L ASXL1 HJURP UBXN1 BCKDK NFRKB MRPL41 TTLL4 LDB2 TMEM238 MGME1 CCDC134 GTF3C1 VANGL1
MANEAL NTHL1 PRPF31 TMEM185B NXF1 THAP4 TRAPPC3 TP73 PNPLA6 CDK5RAP1 SPOUT1 CDK11A MRM3 IFNAR1 PKD1 EHD2 PLK1 LRRC47 SYDE1 MAFA MAP2K2 FKBP15 WDR24 ZSCAN29 CHPF
MYD88 B4GALNT4 TAF15 FAM120B LRFN3 NISCH SMARCD2 PLIN3 GEMIN7 MARCKSL1 TPRN NUDT18 TPST2 FLYWCH1 R3HCC1 SLC25A25 IRGQ THOC6 UNC13D ELOVL5 NFKBID ASMTL COA3 SDC4 FKRP
CALR MED11 NDST1 SBNO2 TTF2 TARS2 LMBR1L AGFG2 MTMR14 MRPL16 LRSAM1 PRR5L NOTCH3 TNRC6B TUT1 BOLA1 GDF15 PPP4C RUSC2 ZNF668 NCOR2 QTGAL ZDHHC5 USP25 FBXO5
PDGFC ETF1 C14orf119 CTSA FBXL18 SLC33A2 ZBED1 SOS1 FAM89B PPP1R26 SLC19A1 HTRA2 PLXND1 SRRM5 SARS2 TNFAIP1 ZNF7 PIEZO1 FAAP24 ZBTB22 ESPL1 PES1 DAGLA SLC6A4 NCSTN
RHOB PPIE DDX24 MAN1B1 THG1L SYTL1 PER1 DOK4 TMEM63B FBXO46 ZNF133 POGZ TBCD MRTFA RUNX2 IL11 SLC16A3 POLDIP3 VAC14 ZBTB48 CRYAB ACTG1 RAP2B UCK1 ABHD6
FANCA BORCS6 NCAPH2 ANKRD13B KAZN ARHGEF11 ZNF3 DMAC1 PLXNB1 STAT2 GEMIN6 COQ8A NECAB3 NAT10 B4GALT3 SON ACTR5 PDGFB SCRN2 MELK TBC1D24 TACO1 CLCN7 TRMT2A RAB34
SCD TMEM187 IWS1 TUBA4A SLC61A1 RBM48 RELT FITM2 ING5 WNT11 NUDT2 MVB12A PISD MCM4 MYT1 ARF6 SLC1A4 RASSF4 PRRC2B LLPH FDFT1 SEC61A1 CHURC1-FNTB ZCCHC3 MEAK7
ENTPD6 DGCR2 TBC1D25 TNS3 BCL2L1 MON1B PHLDA1 RELA INAFM1 FLT3LG SMCO4 METTL23 NECTIN4 ZNF691 CBX4 IRS1 IPO4 KATNB1 HSPBP1 AP2A1 IP6K2 PPP1R37 TOR2A CTIF YJU2
RTF1 ELMO3 SLC25A19 ANAPC11 RPUSD3 GUCD1 UTP20 TUBB4A XPO6 TMEM250 PHKG2 URB2 NAGLU DDIT3 N4BP1 TRIM3 ITPKA UNC45A SEMA4B EDC4 KBTBD2 IL17RA AKAP1 RAB11FIP4 TUBGCP6
OPLAH PRR14L DNAJC9 CCDC22 FZD5 MIGA2 CES2 MRPL23 HOXC13 NES INAFM2 GPRIN1 LRRC41 RBM10 RDH13 TWNK INTS9 CUL9 SLC10A3 NT5C3B SLC38A2 NCKIPSD RRP8 NCAPH ATAD5
DOHH P3H1 WNT5B RPS6KA1 GAS6 CBX6 TTC1 PML GPANK1 PLA2G15 SPECC1L XYLT2 AFDN CCNJL ERG28 MCM6 MICA ZW10 TIMM10B GLS2 RTL10 SPATA2 NRM KRT80 SLC46A1
TAB1 GLMP RABIF TGIF1 CDC20 RNF34 KIF2C ZC3H3 RPAP1 POLE PEF1 ZNF747 WDR3 PLAGL2 SOX17 TICAM1 AURKC ARHGEF7 LAGE3 SEC16A DPP3 MAP3K11 KNOP1 KDM4B TBCC
KLHL42 TOP3A NDEL1 RSPRY1 MMP14 SNN CSRNP2 FAM174C PACSIN3 FRS3 DUSP2 BAK1 POLR1A UPF1 NIPSNAP1 TANGO2 ILKAP DUS3L MTUS1 ZNF16 TRIM25 FBXL19 ABCB9 DDRGK1 IER5
GLI3 TRADD PHACTR4 ASL POC1A CHTOP ANKRD2 PWWP2B GMEB2 CCDC71 PHF5A CASP3 STARD10 NDE1 CIC CLDN15 DDX11 RMND1 PEX16 TUFT1 TK2 SHC1 CCND1 ENC1 MAD1L1
NFATC1 STRA6 DDAH2 FAM229A INCENP PLEKHG4B DAG1 CNFN ALPK2 TRIM32 KIFC1 MAP2K3 IQCC HM13 SLC8B1 SLPI PIGU MFSD12 NUP214 VPS51 RNASEH1 SDHA IST1 WDR6 EHD4
PPP1R13L ZCCHC24 FAM110A MKNK2 IKBKB AMOTL2 MFAP2 TRMT61A CKAP4 BLVRB ATXN7L2 SMAD6 ACOD1 MIS12 KRTAP2-3 ZC3H10 TUBB2A ARSI INPP5J PWP2 SNX11 AP1G1 BLCAP PPP6R2 WDR90
CXXC5 ADORA2A ALDH16A1 SULT1A4 ARL8A DDX6 NCOA5 ASPHD2 STK11IP STARD7 CTDSPL WDR76 SETD1B PSMB5 GTF3C4 MCM5 LRIG1 RNMT NAT9 MRPS17 HDAC7 TUBD1 MRPS18A MRPL40 LRWD1
WFDC3 MRPL46 EIF4EBP2 MCM7 SEMA3F OTUD7B FDX2 MYORG TMEM37 MAPK8IP3 PNRC2 CAMK1 DHRS7B MAF FAM111A SLC25A28 DLGAP4 ACCS DOCK6 LARGE2 CBX8 NPHP4 TTC4 RSL1D1 FUS
LMO1 CDK11B FKBP4 SNW1 EPM2AIP1 SLC26A6 CCNL2 NOC4L SPTB BRCA1 PIF1 CTC1 ZNF174 SMTN MKLN1 ARHGEF25 MRTO4 IBA57 UBAP2 TRAP1 MRFAP1 ALG3 MED25 PGF ARHGEF26
HMGXB3 MAP3K9 TNNI3 CDC42SE1 CDK5R2 RIPOR1 USP7 DENND5A SMCHD1 LDLR ARHGEF17 PFKP PAK4 FAM234A PHLPP1 MCRS1 ARPIN-AP3S2 HS1BP3 ELOF1 DDX23 UROS ZFYVE27 EFNA1 APBB1 LRRC20
GRIPAP1 RBM28 LCMT1 STK16 DISP2 ZNF791 MYO18B RNF216 CDIP1 DOLPP1 MINDY4 TEFM ZNF324B TRAPPC4 ANKHD1-EIF4EBP3 SNX21 CNOT11 EHBP1L1 TBC1D22B PIGM HEXD MAP3K4 OVCA2 ANKRD11 PLK2
ZNHIT1 DDX56
